Set: Brivudine_NCI-H596
Species: Homo sapiens
Database: Harmonizome dataset Tahoe Therapeutics Tahoe 100M Perturbation Atlas
Description: Brivudine perturbation in NCI-H596 cell line (Tahoe Therapeutics)
Set type: drug perturbation
Association: gene-drug perturbation associations by differential expression of gene following drug perturbation
Measurement: gene expression by RNA-seq

Increased expression (100):
- FN1 (fibronectin 1)
- HSP90AB1 (heat shock protein 90 alpha family class B member 1)
- HSP90B1 (heat shock protein 90 beta family member 1)
- HSPA5 (heat shock protein family A (Hsp70) member 5)
- SPTBN1 (spectrin beta, non-erythrocytic 1)
- JARID2 (jumonji and AT-rich interaction domain containing 2)
- MMAB (metabolism of cobalamin associated B)
- PKM (pyruvate kinase M1/2)
- FRMD4A (FERM domain containing 4A)
- ROBO2 (roundabout guidance receptor 2)
- MIB1 (MIB E3 ubiquitin protein ligase 1)
- AKAP12 (A-kinase anchoring protein 12)
- PTPN14 (protein tyrosine phosphatase non-receptor type 14)
- NKD1 (NKD inhibitor of Wnt signaling pathway 1)
- HELZ (helicase with zinc finger)
- H3-3B (H3.3 histone B)
- DSPP (dentin sialophosphoprotein)
- ADAMTS6 (ADAM metallopeptidase with thrombospondin type 1 motif 6)
- NEDD4L (NEDD4 like E3 ubiquitin protein ligase)
- ZFAND3 (zinc finger AN1-type containing 3)
- RERE (arginine-glutamic acid dipeptide repeats)
- LOC112694756 (uncharaterized LOC112694756)
- MAP1B (microtubule associated protein 1B)
- INHBA (inhibin subunit beta A)
- SERPINA1 (serpin family A member 1)
- EEF1A1 (eukaryotic translation elongation factor 1 alpha 1)
- STK24 (serine/threonine kinase 24)
- TM4SF1 (transmembrane 4 L six family member 1)
- FTH1 (ferritin heavy chain 1)
- KIF5B (kinesin family member 5B)
- SMYD3 (SET and MYND domain containing 3)
- SRPK2 (SRSF protein kinase 2)
- NT5C2 (5'-nucleotidase, cytosolic II)
- ENO1 (enolase 1)
- MAML2 (mastermind like transcriptional coactivator 2)
- NFAT5 (nuclear factor of activated T cells 5)
- ITPR2 (inositol 1,4,5-trisphosphate receptor type 2)
- SMAD3 (SMAD family member 3)
- PALM2AKAP2 (PALM2 and AKAP2 fusion)
- AKAP13 (A-kinase anchoring protein 13)
- SBF2 (SET binding factor 2)
- MKLN1 (muskelin 1)
- DYNC1H1 (dynein cytoplasmic 1 heavy chain 1)
- RPS12 (ribosomal protein S12)
- JMJD1C (jumonji domain containing 1C)
- RPL5 (ribosomal protein L5)
- ZNF638 (zinc finger protein 638)
- PTPN1 (protein tyrosine phosphatase non-receptor type 1)
- ANKRD11 (ankyrin repeat domain 11)
- AKAP9 (A-kinase anchoring protein 9)
- ACTG1 (actin gamma 1)
- SPAG9 (sperm associated antigen 9)
- EEF2 (eukaryotic translation elongation factor 2)
- PPP1R15A (protein phosphatase 1 regulatory subunit 15A)
- GNB1 (G protein subunit beta 1)
- NSMCE2 (NSE2 SUMO ligase component of SMC5/6 complex)
- HSP90AA1 (heat shock protein 90 alpha family class A member 1)
- CALU (calumenin)
- IGFBP5 (insulin like growth factor binding protein 5)
- IMMP2L (inner mitochondrial membrane peptidase subunit 2)
- P4HB (prolyl 4-hydroxylase subunit beta)
- GMDS (GDP-mannose 4,6-dehydratase)
- ERBIN (erbb2 interacting protein)
- HERC4 (HECT and RLD domain containing E3 ubiquitin protein ligase 4)
- GOLGB1 (golgin B1)
- IGF2BP3 (insulin like growth factor 2 mRNA binding protein 3)
- SMURF1 (SMAD specific E3 ubiquitin protein ligase 1)
- WWTR1 (WW domain containing transcription regulator 1)
- IQGAP1 (IQ motif containing GTPase activating protein 1)
- SLC38A2 (solute carrier family 38 member 2)
- NALF1 (NALCN channel auxiliary factor 1)
- MON2 (MON2 regulator of endosome-to-Golgi trafficking)
- CDC42BPB (CDC42 binding protein kinase beta)
- DSCAM (DS cell adhesion molecule)
- DST (dystonin)
- RASA3 (RAS p21 protein activator 3)
- OGA (O-GlcNAcase)
- RAI14 (retinoic acid induced 14)
- ITGB1 (integrin subunit beta 1)
- RAB6A (RAB6A, member RAS oncogene family)
- PGK1 (phosphoglycerate kinase 1)
- KANSL1 (KAT8 regulatory NSL complex subunit 1)
- FNIP1 (folliculin interacting protein 1)
- KRT18 (keratin 18)
- FNDC3A (fibronectin type III domain containing 3A)
- ITPR1 (inositol 1,4,5-trisphosphate receptor type 1)
- MAGI2 (membrane associated guanylate kinase, WW and PDZ domain containing 2)
- ASAP1 (ArfGAP with SH3 domain, ankyrin repeat and PH domain 1)
- EXT1 (exostosin glycosyltransferase 1)
- ZSWIM6 (zinc finger SWIM-type containing 6)
- MEF2A (myocyte enhancer factor 2A)
- SLK (STE20 like kinase)
- HSPD1 (heat shock protein family D (Hsp60) member 1)
- ELL2 (elongation factor for RNA polymerase II 2)
- MAP2K1 (mitogen-activated protein kinase kinase 1)
- ATP2B1 (ATPase plasma membrane Ca2+ transporting 1)
- ARB2A (ARB2 cotranscriptional regulator A)
- ASPH (aspartate beta-hydroxylase)
- RPLP1 (ribosomal protein lateral stalk subunit P1)
- RPS6 (ribosomal protein S6)

Decreased expression (100):
GAPDH, CD55, GPRC5A, EFNA5, MYO1E, TMSB10, MYOF, YAP1, HMGA2, ERC2, TM9SF3, PTMA, RPL15, PTK2, TRIO, FHIT, ANXA2, PRKCA, GBE1, LRRFIP1, LAMB3, TPT1, ERO1A, LAMA4, EIF1,
PLCB1, VIM, NDRG1, NAMPT, PARD3, ALCAM, SLTM, TBC1D5, PRELID2, ITCH, IGFBP3, RPL37, LMO7, EGR1, BRIP1, ERRFI1, FNDC3B, PDE4D, CANX, HNRNPC, PHLDB2, TTC3, S100A10, DCBLD2, DOCK4,
SEMA3A, P4HA1, PDE10A, ZNF292, RPS13, KCNMA1, MACF1, YWHAZ, RAD51B, ARHGAP26, AGAP1, NPAS2, SND1, GOLGA4, RPL12, PDLIM5, EPS8, PABPC1, LDHA, CD44, PRRC2C, PSD3, DOCK5, MYCBP2, RBPJ,
RPS19, MAP4K4, GPC6, FLNB, RICTOR, BIRC6, ATXN1, RPL23, SERPINE1, GIGYF2, ANKRD12, S100A6, RUNX1, MAML3, RPL31, KMT2E, NIPBL, VCL, EGFR, RPS8, EHBP1, CHD9, ABL2, KMT2C, DNPEP
